Organism: Homo sapiens
Source: Enrichr library RummaGEO DrugPerturbations 2025
Set type: genes differentially expressed after treatment with a drug or compound
Resource: https://rummageo.com/

Up-regulated or higher (317):
A2M, ABI3, ACE, ADAMDEC1, ADAMTSL4, ADAP2, ADCY7, ADGRE1, ADGRE3, ADORA3, AIF1, ALDH2, ALOX5, ALPK1, AOAH, AP1B1, APOBR, AQP9, ARAP1, ARHGAP26, ARRB2, ASAH1, ATP8B4, B4GALT1, BMP2K,
C1orf162, C1QA, C1QB, C1QC, C3, C3AR1, C5AR1, C5AR2, CACNA2D4, CARD9, CC2D2B, CCM2, CCR1, CD163, CD209, CD226, CD300A, CD300E, CD300LF, CD33, CD36, CD4, CD68, CD84, CD86,
CD93, CDH23, CEACAM4, CEBPB, CH25H, CLDN7, CLEC12A, CLEC4E, CLEC7A, CMKLR1, COLGALT1, CPED1, CPVL, CREBL2, CREG1, CSF1R, CSF2RA, CSF3R, CTSD, CTSH, CTSL, CTSS, CTSZ, CXCL16, CYBB,
CYP2S1, DAB2, DLEU7, DMXL2, DOCK11, DSC3, DSE, EEIG2, EHBP1L1, ENG, ENTPD1, ESYT1, ETS2, FCER1G, FCGBP, FCGR1A, FCGR2A, FCGR2C, FCGR3B, FCGRT, FCHO2, FKBP15, FLVCR2, FMN1, FOLR2,
FPR1, FPR2, FPR3, FTH1, GIMAP1, GIMAP4, GIMAP5, GIMAP8, GK, GNA15, GNB4, GPBAR1, GPNMB, GPR183, GPR34, GPR84, GPRIN3, GPX1, GRAMD1A, GRK3, GRN, GSAP, H3-7, HAVCR2, HCK,
HLX, HMOX1, HNRNPC, HOOK2, HOOK3, HRH2, HS3ST2, HTR7, HVCN1, IFI30, IFNGR1, IGSF6, IL10, IL18, IL4I1, IL4R, IQGAP2, IRAK3, IRF8, ITGAM, ITGAX, ITGB2, KCNE3, KCNJ5, KCNK13,
KCNMB1, KCNQ1, KCNQ3, KCTD12, KIF20B, LACC1, LAIR1, LAPTM5, LCP2, LGMN, LHFPL2, LILRA1, LILRA6, LILRB2, LILRB4, LILRB5, LIMK2, LIMS1, LOC124905743, LPAR5, LPAR6, LYN, M1AP, MAF, MAFB,
MEFV, MERTK, MFSD1, MGAT4A, MICAL1, MMP14, MNDA, MPEG1, MRC1, MS4A14, MS4A4A, MS4A6A, MS4A7, MSR1, MYO1F, NAGK, NAIP, NAT8, NCAPG, NDUFA2, NFAM1, NINJ1, NLRC4, NLRP3, NPL,
OLFML2B, OLFML3, OSCAR, OTULINL, P2RY13, P2RY6, PARVG, PDE1B, PDE3B, PEAK3, PIK3AP1, PIK3R5, PIKFYVE, PILRA, PLA2G7, PLAUR, PLEKHO2, PLXDC2, PLXND1, PPM1N, PRAM1, PRSS36, PTAFR, PTGER4, PTGIR,
PTGS1, PYGL, RAB20, RAB3IL1, RAB42, RASGRP4, RASSF4, REL, RGS10, RIN3, RNASE2, RNF144B, RORA, S100A8, S100A9, SAMHD1, SAMSN1, SCARF1, SCIMP, SCO2, SCPEP1, SEPSECS, SERPINA1, SERPINF1, SH2B3,
SH3TC1, SIGLEC1, SIGLEC10, SIGLEC5, SIGLEC7, SIGLEC8, SIGLEC9, SIRPA, SIRPB2, SLAMF8, SLC11A1, SLC16A3, SLC29A1, SLC29A3, SLC2A9, SLC36A1, SLC37A2, SLC38A1, SLC6A6, SLC8B1, SLCO2B1, SOD2, SPI1, ST3GAL1, STAB1,
STAC3, STEAP3, STING1, STOM, SULT1C4, SWAP70, TBC1D2B, TBC1D8, TBXAS1, TDRD6, TESC, TFCP2L1, TFEC, TGFBR2, THBD, TIFAB, TLR1, TLR2, TLR4, TLR5, TLR8, TM6SF1, TMEM106A, TMEM119, TMEM176B,
TMEM63C, TMEM86A, TMIGD2, TMSB4X, TNFAIP2, TNFRSF1B, TNFSF12, TNFSF13, TPCN1, TREM1, TRPM2, TSPAN4, TYROBP, UCP2, VSIG4, ZG16B, ZMYND15

Down-regulated or lower (35):
- ADGRB1 (adhesion G protein-coupled receptor B1)
- ARHGEF5 (Rho guanine nucleotide exchange factor 5)
- ATP1A2 (ATPase Na+/K+ transporting subunit alpha 2)
- BRINP1 (BMP/retinoic acid inducible neural specific 1)
- BSG (basigin (Ok blood group))
- CACNG4 (calcium voltage-gated channel auxiliary subunit gamma 4)
- CDHR1 (cadherin related family member 1)
- CNTNAP5 (contactin associated protein family member 5)
- CSPG5 (chondroitin sulfate proteoglycan 5)
- CYP51A1 (cytochrome P450 family 51 subfamily A member 1)
- DBNDD1 (dysbindin domain containing 1)
- FDPS (farnesyl diphosphate synthase)
- GABRB1 (gamma-aminobutyric acid type A receptor subunit beta1)
- GBX2 (gastrulation brain homeobox 2)
- GRM5 (glutamate metabotropic receptor 5)
- HMGCR (3-hydroxy-3-methylglutaryl-CoA reductase)
- HMGCS1 (3-hydroxy-3-methylglutaryl-CoA synthase 1)
- IGDCC3 (immunoglobulin superfamily DCC subclass member 3)
- INHBB (inhibin subunit beta B)
- KCND2 (potassium voltage-gated channel subfamily D member 2)
- LRRTM1 (leucine rich repeat transmembrane neuronal 1)
- LY6H (lymphocyte antigen 6 family member H)
- METRN (meteorin, glial cell differentiation regulator)
- MTSS2 (MTSS I-BAR domain containing 2)
- NCALD (neurocalcin delta)
- NCAN (neurocan)
- NTSR1 (neurotensin receptor 1)
- OAF (out at first homolog)
- OLFM1 (olfactomedin 1)
- PDZRN4 (PDZ domain containing ring finger 4)
- PNPLA3 (patatin like domain 3, 1-acylglycerol-3-phosphate O-acyltransferase)
- SOAT2 (sterol O-acyltransferase 2)
- SQLE (squalene epoxidase)
- TM7SF2 (transmembrane 7 superfamily member 2)
- TNN (tenascin N)

Gene list: GSE247159 8 V 3 METFORMIN HUMAN
Study: GSE247159
